Selinexor _HCT15
Homo sapiens, Harmonizome dataset Tahoe Therapeutics Tahoe 100M Perturbation Atlas

Selinexor perturbation in HCT15 cell line (Tahoe Therapeutics)

Set type: drug perturbation
Association: gene-drug perturbation associations by differential expression of gene following drug perturbation
Measurement: gene expression by RNA-seq

Increased expression (100):
XPO1, HSP90B1, HSP90AB1, PTMA, OGA, TXNRD1, CCNG2, SCNN1A, POTEF, PABPC1, RPL3, EIF4G2, P4HA1, TUBA1B, EZR, TOP2A, ARRDC3, EEF2, TPM3, P4HB, LDHA, NQO1, GPRC5A, MKI67, NUP50,
ATF3, HMGA1, FTH1, PDIA3, HMGN2, PHC3, HSPD1, TMF1, SRRM2, MED15, GAPDH, PCLO, ENO1, LRRC8D, FN1, SLC2A1, TCP1, FAM120A, MYADM, UBA6, SERBP1, PTPN3, TMOD3, GPCPD1, AKAP12,
PRPF8, PDE4D, MAPK1IP1L, PPME1, SBNO1, ANXA2, HNRNPA1, TRAM1, PCCA, BAZ2A, SET, STK32A, ACSL3, RNF24, ANO10, PTGES3, EIF4G1, CNOT1, EIF2AK2, DOCK6, HSPA4L, KDM1A, FLNA, FHIP1A, STAT3,
GSPT1, LUC7L3, DSPP, IKBIP, RNPS1, TXNIP, BRD2, PRRC2A, YBX1, GIGYF2, FGD4, EIF2AK1, ANXA11, AGPAT5, EIF5, SUPT6H, RAD23B, HUWE1, HYOU1, PTEN, SAMD8, PRDX2, BPNT2, DIAPH3, FNTA

Decreased expression (100):
TPT1, AHNAK, PATJ, INTS6, ERRFI1, VCL, HSPA5, AGAP1, HNRNPA2B1, UBE2E2, MBD5, NFAT5, SERINC5, MCL1, TMSB10, EGR1, TBC1D22A, ANKRD12, USP34, PRELID2, PARD3, SLCO1B3-SLCO1B7, ADD1, NF1, CUX1,
GNB1, RPS6, SEC31A, RPL34, RAD51B, KDM4C, RPL35A, ANKHD1, RPS24, DLG1, SCD, SLCO1B3, S100A10, RBPJ, SNX14, TAS2R14, MGAT5, KLF6, DENND1A, RERE, LRRC23, ERC1, SLC25A37, N4BP2L2, DDX5,
ARIH1, RSF1, ZSWIM6, KDM4B, GBE1, SBF2, CADPS, RAB7A, EIF1, CDC42BPA, CTBP2, LRBA, CACNB4, GNAS, SCARB1, GFPT1, MON2, SLC38A2, RPLP0, TMTC2, RPL26, DCBLD2, SMYD3, PALD1, NUFIP2,
ARF1, PRRC2C, GOLGB1, RPL37A, FDPS, PAN3, HNRNPH1, BBX, NIPBL, LRRFIP1, FNIP1, CDK13, BIRC6, UBAP2, ATXN1, WAC, CEP95, EPCAM, SPDYA, POFUT4, FRMD5, MKLN1, FAT1, RPLP2, AEBP2
